Organism: Homo sapiens
Source: Enrichr library RummaGEO DrugPerturbations 2025
Set type: genes differentially expressed after treatment with a drug or compound
Resource: https://rummageo.com/

Up-regulated or higher (461):
SIRPG, TJP2, NAP1L3, SLC25A37, TMEM43, MRM2, CFAP263, VEGFA, EIF3B, RHEBL1, NAXD, COL1A2, ZCCHC12, RPRD1B, PDPR, RAB39B, SERPINB8, TPM1, PNMA1, CRCP, ARMCX5, RNF41, TBL2, MPZL3, SESN2,
DDX19B, PHC1, XBP1, C9orf50, SNAI2, GARS1, FOSL2, LEF1, CXCL9, DEDD, ULBP1, PSTPIP2, FUT1, ASH2L, CALCR, PCBP2, SPRY4, SDC4, TCF7, TRMO, HSPA6, ARHGDIB, NEDD9, RBM3, GPR37,
PACSIN2, PROSER1, YY1AP1, LOC102724023, U2AF1, WDR45B, ITFG2, SF1, MAFG, ITGB8, SIAH2, PABPC4, COQ6, SSX1, CAPN9, TMEM18, TOX4, ERMAP, SAMD4A, LONRF2, DUSP5, SPECC1L, CWC25, FAM168B, SH3BP5,
COLGALT2, LETM2, ANKRD11, PITPNA, GTPBP4, MKRN2, PMM2, SLC12A8, INO80, GPT2, JOSD1, CHAMP1, BACH2, ZNF16, GRB10, SIK2, DNAJB5, PPP1R15A, KMT5A, TRIO, TARS1, RNFT1, DTNB, PTPDC1, STING1,
TMEM87B, VSIG2, FRAT1, INHBE, BHLHE40, ARRDC4, THG1L, ENTREP1, MOCOS, SPMIP9, USP4, ZBTB2, ERP29, NBPF1, ZNF740, TBL1X, NRF1, WWTR1, RGS2, SERPINE1, FAM53C, FOSB, MTHFD2, GPATCH8, DDIT4,
MYRIP, ARHGAP9, CHRAC1, OSBPL6, SDSL, PSMG4, LAP3, HERPUD1, STC2, CCER2, PCBD2, RPL10A, TNFRSF1A, TCF7L2, ODAD4, CARS1, CHRNA9, GNPNAT1, TIMM23B, SLC1A4, FGF21, TNFRSF11A, CSRNP2, IGFBP3, TUFT1,
KLF9, IER2, MYO16, DHX33, SERHL2, CEBPB, IL11, TNFRSF12A, FYN, TENT5A, ADGRG1, FAM161B, EVA1A, TPTEP2-CSNK1E, RNF144B, SH2B3, OR1I1, ARHGAP42, LCNL1, TRIB3, SECISBP2, TBP, ANO3, TRPM6, PTGS2,
CEBPG, EXT1, WASF2, ASPRV1, CCDC174, TFPI2, PARP12, CALCB, CYP27B1, CIRBP, PCNX2, ADM2, FMNL3, WNT2, CAMSAP1, DDX39B, ACVR1, EVX1, LRRC2, H1-0, ANKMY1, UBC, ZFAND3, SLC39A14, AOPEP,
BTN2A2, RD3, PFKFB3, CSRP1, RELB, MT1M, COX19, SRSF7, KLF10, CXXC5, SETD4, MED27, JDP2, MOV10L1, GADD45A, SAMD11, SLC25A38, FILIP1L, ST3GAL1, TRIM39, GATAD2B, LARP4B, NFYC, MSX2, RFFL,
EIF4H, CDYL, JUN, ZNF821, NRIP1, GOSR2, COLEC12, GRPEL2, MYO7B, RNASEH1, KAT6B, ARHGAP31, RFLNB, ALDH1L2, FAM149A, ZFAND2A, FHL2, CSRNP1, ANKRD1, PTPRE, SNRPA1, STX16, ZNF275, PRELID3A, CRISPLD2,
WARS1, PSAT1, KLF6, RPP38, MRAS, DUSP10, CDH11, CLVS2, PDE10A, NDUFS3, SCNN1A, HNRNPA0, PPARGC1A, IBA57, RGCC, MB21D2, RFX5, GAREM1, ACTG1, HES2, ZNF830, NOP56, ID1, RPAIN, LIMS3,
SMIM7, TSC22D3, TMEM268, GAB2, HBEGF, BLTP3A, FLT1, GARRE1, TXNL4B, VIM, ZFP69B, UCP1, DUSP6, DUSP12, ZFP36, ERN1, CAVIN1, CREB5, RBM20, CCND1, BDKRB2, SLC7A1, VWA7, PARP11, MT1F,
PXDC1, ERVK3-1, DCTD, COX10, ISL2, ZCCHC8, NDUFA10, SLC25A21, ZNF263, RNF185, SNX9, TSPYL2, JUND, BOD1, SETDB1, ETV5, SPRED2, CNBP, HOXC8, DHX34, ST20-MTHFS, HMOX1, IFRD1, AFG3L2, DDX27,
TSTD2, ZBED3, NECAB2, IER5, ZNF331, DNALI1, FOXI3, SLC7A11, SARS1, VMO1, PRKAB1, LARP6, AARS1, WDR73, GADD45B, TMEM154, ZNF77, CHURC1-FNTB, IER5L, TFG, KDM4A, MTNR1A, SSRP1, LANCL2, ZNF608,
HNRNPAB, TXNRD1, ID4, GOLT1A, CAPN8, SYNJ2, BEST1, H2BC4, DUSP14, SGPL1, AJUBA, PSPH, MT1E, LAMB1, C8orf33, EDEM1, GBX2, RP9, GCC1, DDIT3, CCN2, RNF24, GNL3L, NRL, DCUN1D2,
TMEM215, VCL, TMOD1, NAB2, H2BC11, PMAIP1, SIRAL2, HOOK2, MT2A, DBNDD2, CBFA2T3, HARS1, ADRA2A, ZHX2, SLC30A1, PIGA, ARMC9, ZNF419, CATSPER1, BNIP1, ARL14EPL, EXOSC1, HAX1, DMAC2L, SPATA1,
IGFN1, PTHLH, YARS1, SLC7A5, CYS1, TXNIP, CCL21, SEPHS2, KLHDC8A, PJA1, UTP4, SRXN1, SLC3A2, VLDLR, MYO1E, MTHFD1L, ATF4, SPRY2, CBX4, TBX3, ASNS, PXDNL, BCL2L13, MAGEB2, ARNT2,
EMG1, IST1, MED8, PEA15, MOCS3, BAIAP2L1, VSIG10L2, EIF2S2, EXOSC6, GPCPD1, RBM8A, FAM110D, MT1X, POLR3D, ATXN7, STX18, PLAT, RNF216, MED10, LRRC37A2, LATS2, ATF3, BTN2A1, GABARAPL1, INPP5B,
UBE2I, ADAMTS1, ARIH2, SLC25A26, HEG1, SUSD5, PHF21A, ATP1B2, STK24, EIF1, TAF5L

Down-regulated or lower (705):
LONP2, IL17RB, ZNF287, CCDC110, H2BW2, METTL3, LTA4H, RAB5B, TAFA4, KBTBD3, LHFPL6, LGALS12, LPCAT1, PMP22, BMP7, PMS2, DAPL1, ZNF480, SYNM, TMEM52B, PCYOX1, CC2D2A, PHLDB2, DPYSL2, C2orf68,
CNNM1, OSBPL10, GPR85, MTERF3, TNFAIP8, ZNF32, CFAP44, RNF175, CD24, CENPA, PDE8B, SPOCK1, ZFP30, SPPL2A, RXFP2, TMEM100, TIMP3, PDZRN3, PTGR3, NEUROG2, ADGRB3, NPY, TBC1D4, SLC4A8, CHD8,
SUPT20HL1, CHRM3, NALF1, ZBED8, HOXD8, GOLPH3L, ZNF738, SIX2, S1PR3, KIF20A, DISC1, PDE4DIP, RAG1, AMZ2, FRAS1, PXMP2, DEGS1, NXPH2, LUZP1, DOCK10, TMEM35A, DYNC2I1, USP28, SLC39A10, PAQR8,
CNTN1, NELL1, GATM, SCN2A, NCALD, MSMO1, NMNAT2, YLPM1, ARHGAP26, MANBA, GNRH1, SMARCA2, SPTLC2, MEGF9, ITGA4, EDA2R, EYA3, PTGER3, RTF1, KCNJ1, GAPVD1, CAVIN2, DEPDC7, FGD6, BTN3A2,
RNF145, SLC17A5, INSIG1, CSTF3, B4GALT5, PDE5A, TMEM169, C6orf89, CPNE3, SLC46A3, KLHL36, PAPPA, TMEM14A, ARHGEF28, MPZL1, MPG, TM7SF3, SMARCC2, TFAP2B, NUDT16, SRGAP1, ASAP2, BNIPL, ERCC6L, CMBL,
FANCM, ZIC4, VAT1L, DNAJA1, KDM1A, TEX29, NPEPPS, GABRP, TSC1, HIVEP1, MAP3K9, PARD6G, ARMCX1, SLC25A30, TRERF1, HOXD10, CTSK, TOM1L1, HSPA1A, TIFA, POPDC1, HAND1, GNS, ZNF563, DSE,
PDK3, JPH4, SERF1B, GALNT12, SLITRK5, IRAG1, GPR161, KBTBD6, PTPRJ, STEAP1, CSTF1, VSNL1, FAM13C, LHFPL1, BIVM, POLH, OR2T5, OMA1, SLC22A23, SHC3, DNAI4, HSPA8, C1GALT1C1, RPGRIP1L, SNX20,
NUP42, MAP6, NAV3, HSPA5, RASL11B, ZSCAN30, DDAH1, APAF1, LGR4, KCNN3, RAB27B, PRKX, FGD4, BTBD7, SLC12A6, CDHR3, CYRIA, HSDL1, NHSL2, RALGAPA2, TMT1A, NT5C1A, ANGPT2, CNKSR3, GUCY1A1,
TCAF1, GLRB, CEPT1, DNAAF10, HS3ST2, MLLT3, ATP2B4, MYH15, STON1, RHOXF1, TOB1, INVS, FABP5, TMEM97, SERBP1, LHX9, LPAR1, EIF2AK4, NIF3L1, SESN1, PRXL2A, TIPE3, GLRX, TP53BP1, SKIDA1,
TRIM14, PURG, PDE11A, TMED7-TICAM2, FAM120A, KIF13A, TTLL2, CHKA, TRIM69, GARNL3, ARHGAP9, KCNH7, RASSF2, TP53INP1, UBQLN2, GLUL, ARMCX2, USP51, PITRM1, NDRG3, ARL10, IDI1, WASF3, GATC, BACE1,
TCEA3, FZD2, ADAMTS6, EIF4E2, FABP3, NOTCH2, BTN3A3, IFIT1, ABHD3, ANXA9, ALPK1, FAM120B, YEATS2, CTNNB1, SCD, SCD5, HSBP1L1, DENND11, OPN3, FIGN, ONECUT2, EEF2K, PARP4, ARSK, MLH3,
SRRM4, TMEM150C, SPRING1, DNAH11, PTX3, RIMKLA, C15orf40, CLEC4M, MTUS1, CEP43, DIXDC1, ZNF440, USP44, NPY2R, SLC44A3, CLSTN2, NOM1, SIX3, FRMD4B, SYNRG, CNTNAP3B, TRIB1, HMGCR, ABHD2, MGAT4A,
SLC35D3, TLE1, SLC16A10, ZNF737, KIF27, GCG, CHRNA3, EPG5, PLEKHH1, ARL6IP5, TSPAN2, ACACA, CD83, GDF11, NT5DC3, MCU, ARMH3, ZCCHC14, GIGYF2, GPR155, LRFN1, AHNAK2, ZNF599, PPP1R3C, CENPF,
SULT1C4, HADH, APOLD1, TCFL5, TDRD7, SRGAP2, FKBP14, SLC40A1, TTF2, TBX19, THNSL1, IL20RA, RTTN, TEX2, THAP2, ZFTA, TTC9, TMEM9B, DLGAP5, TENT5C, ZNF626, EHHADH, KHDC4, GNPDA1, ABHD15,
TSLIG3A, DTX3L, MPPED2, GFRA1, ZFHX4, PKP2, RUFY1, KIF16B, SC5D, ELOVL3, BUB1B, TMTC2, GPRC5B, PPP2R2C, CHRFAM7A, KPNA2, JAKMIP1, GLYAT, BUB1, HOMEZ, PALMD, H2AJ, MAGED4, LDLRAD4, TRAF6,
RSRP1, TDP1, PDP2, HSPA12A, MGAT5, RDM1, METTL24, OTOR, TTI1, ZFP92, ZHX3, FAM111B, PLXNC1, ANKRD34A, SLC16A1, UBE4B, ST6GALNAC5, PCF11, FUT2, SLC25A20, GDPD1, FASTKD1, OAT, NANOS1, MRPL34,
C18orf54, STBD1, PCTP, DNAJC12, TRIP13, SFRP1, IDH1, FZD9, SLC8A1, CTBP2, NFS1, CORIN, KLHL3, ELMOD1, FASTKD5, DPY19L2, MAPRE2, PLCL2, POMK, SEMA6A, SLAIN1, CABYR, SLC25A12, PGAP4, CKS2,
INTS8, CACHD1, EFCAB7, TPST2, GALNT11, PPM1K, KCNAB1, ACP3, ADD3, MYO5B, TBCK, QPCT, SERTM1, ZC3HAV1, VSTM4, ZDHHC6, CHST11, ATG4A, TESMIN, NRP2, SPAG5, PANK1, PDLIM5, THADA, TUNAR,
HSPE1, MAGEH1, P2RY1, DYNLL2, CYB5D1, SLC2A12, ACOX1, MCC, APOL4, ZC3H12B, ZIC1, MGST2, SACK1D, TMEM50B, CYTL1, TMTC1, LRCH3, ACTR3B, AMIGO1, ALX1, ANKEF1, SAYSD1, ZBTB8B, GCNT2, SHOX2,
H2BC5, RBBP6, ELOVL6, SORL1, OSGEPL1, SACK1G, MOXD1, OAZ2, FAM114A1, DYNC1I1, TCEANC2, CNTN3, WDR33, RBM4B, NPFFR1, PPARA, TSEN2, RAPGEF4, CDKN1C, NUP43, KLRG1, ZNF248, NUDT9, CACNG2, FAM117B,
MORC2, NRK, CASP6, PBX1, STOX2, CLCN4, ZCCHC2, SLC24A5, JPT2, MMD, MACF1, POU3F2, NDNF, CRB1, JAG1, SUDS3, STAT2, L3MBTL3, CHMP7, MYORG, DGKE, MN1, TMOD2, ZNF556, PPP1R3B,
ZNF555, ATXN1, PLCD4, LYPD6, CARD8, KIT, SLC8A3, OXTR, ARL2BP, PRKCSH, ZFP14, CXCL14, STMN2, VANGL1, MAGI3, ZNF816, INPP5F, TMEM81, GUCY1B1, PHF20, MTMR4, EID2, BTN3A1, SLC41A1, DROSHA,
MAP2K6, ATF7IP2, HSPA2, DPT, C2CD2, PCDHAC2, MAP3K21, TMTC4, PXYLP1, SLC13A1, CNNM2, EYA4, PTPN3, ZNF491, PTPRD, TEP1, DYNLL1, C17orf67, NTN4, PEX11A, LIX1L, SLC25A53, G3BP1, SPATA13, JMJD6,
SLC16A14, DOCK9, TUB, FGF1, NETO2, WDCP, TUBGCP4, DZIP1, DNAJB1, JAKMIP2, PUDP, NRP1, THAP11, NNT, LMO7, UTS2, CDKL2, PIK3R4, RTN1, HSD17B7, THSD4, HERC4, EGLN3, MKI67, SRRM1,
ANKRD46, SLC7A14, AK7, BCL2L11, PTER, FTO, OR2AP1, DACH1, TRIM25, RGS8, RLN2, CDH20, ERVMER34-1, EXOC6B, AMER3, TLE4, SDHC, F2R, MLEC, MIMS2, DICER1, GJD3, PRSS37, SORBS2, CHRNA5,
GPD1L, NBPF20, RAB30, CENPI, KCNB1, MPP3, PIK3R3, MITF, TOX, PBX3, HSPA4L, BUB1B-PAK6, KCNJ8, MAP3K5, DNMT3B, LMO3, ST8SIA2, XRRA1, CROT, KIRREL1, ZNF257, GMEB1, JHY, SAP30L, PTRH2,
NREP, RDH11, KIAA0408, RAB3C, PCCA, ASPM, BCL6B, GRM8, MARCHF3, DIS3L, CFAP100, SLC30A4, SCFD2, VSTM2A, PLPPR5, CDKL5, PAG1, MFNG, PLCH1, GIT2, STK38, ABHD17C, EDNRA, GEMIN8, MEIS2,
ACOT13, FAM110B, FRZB, ZSCAN20, MMP28, GAS1, RARB, MED20, CASP7, SCN3A, FZD1, MED14, ERICH3, ALDH1B1, PPP1R12B, RSAD1, LPIN1, ZNF75D, ZNF813, FMN2, LCT, RBL2, FAM217B, MED28, HIF1AN,
GPR176, UBE2D4, ATP8A1, CEP104, SPARCL1

Gene set: GSE155031 5 V 1 DEXTRAN HUMAN
Study: GSE155031
